Organism: Homo sapiens
Source: Harmonizome dataset LINCS L1000 CMAP CRISPR Knockout Consensus Signatures
Set type: gene perturbation
Association: gene-gene associations by differential expression of gene A following perturbation of gene B
Measurement: gene expression by L1000 assay

Increased expression (250):
S100A9, S100A8, CXCL8, KYNU, MAFB, IVNS1ABP, CSTA, RGCC, AREG, CA2, TOX3, TUBB2A, IRS2, TCN1, CNOT4, CEACAM6, HSD11B2, MXI1, HSPA6, IGFBP5, RPS4Y1, PRAME, ALDOB, PLAU, GLUL,
MT1X, ARPP19, ALOX5AP, EGR3, INHBA, LAMC2, MCL1, CYP1B1, SLC39A8, DAXX, SAT1, WDR26, MT1G, CXCL1, CYP27B1, MMP12, SCNN1A, AZIN1, COG7, EREG, PI3, GNA13, LCN2, XPO7, IKZF5,
MYO5A, CAMK2N1, NDRG1, PRTN3, CLDN8, SLC4A1, EPCAM, SPON1, AP1G1, RCAN1, COL11A1, ZFP36L2, GRB7, CD40, SELENOP, MMP10, UCHL1, SELENBP1, BCL2A1, ELL2, PALLD, SLC1A1, BBOX1, EHF, C14orf132,
FOSL2, IGFBP2, PTPRO, SATB2, MNDA, NFYA, ARG1, ELANE, NAPG, KLK6, DEFB1, MSMO1, RIPK4, NVL, MIR22HG, AQP1, MS4A3, KLF10, USP3, OSER1, AEBP1, CLEC2B, NEBL, RBPJ, KRT6A,
FGF9, UMOD, CEACAM1, FASTKD5, BAG3, BTG1, CXCL3, PRPF4, TXN, YBX3, AKR1C2, SLC39A14, CFAP20, HEY1, C5AR1, OGA, RPS6KB1, PODXL, HSPA2, TFF1, DCTN4, EIF5, PPP1R15A, ALDH3A1, PFKFB3,
LINC00623, AKR1C1, DNAJA1, PCK1, MMP3, KDM5B, SLC12A1, SERPINB5, SLC7A11, GREM1, MMP9, PTBP3, USPL1, MYO1B, GCLC, ASPN, DDIT4, GPM6B, SLC6A15, DNAJB9, GABPB1, STOM, CXCL13, UPB1, THBD,
GLA, DHRS9, ABCF1, CCL20, CES1, SHC1, RCBTB2, SLC7A7, CAMSAP1, GABPA, GNL2, CD14, LIF, F12, ENO2, AKR1C3, ITGB4, IRF8, BTG3, UBR5, GAB2, MME, GPR137B, GPX2, YOD1,
DEFB4A, NXF1, HMOX1, HSPH1, NMD3, CLTB, GBP2, MMP8, ABCG2, CLDND1, GOLT1B, MXRA5, ITM2C, MT1F, CLCA4, SERPINB8, NKX2-1, CD99, S100A10, GSTA1, SIK1, CXCL5, FBXO28, ZC3H13, CYP4A11,
B3GNT2, SF3B2, HIPK1, TATDN2, BIK, TBX2, ZBED2, VEGFA, ATP6V0D1, SF3A1, USP15, GALNT14, LGALS4, CYTIP, MAP1LC3B, TFRC, PPP6C, SERINC1, PRNP, KRT5, CEACAM5, PPP3CA, AHSP, NFKBIA, GPNMB,
UTP14A, AHCTF1, PHLDA2, HILPDA, PER2, GADD45A, S100A7, SYBU, AKR1B10, RIT1, CRELD2, CLEC4A, BIRC3, KLF4, PSAP, RNF11, EIF4A3, GBA1LP, EMC3, CCL14, NR4A2, PELI2, UGT2B4, PPP1R16B, MTPAP

Decreased expression (250):
DLK1, DHRS2, MYBPC1, ISG15, ICAM2, HOPX, IFIT1, RBPMS, FGFR3, OAS1, MYBL1, IFI6, KIF20A, BST2, ARID4A, POLE2, DYNLL1, MGP, LY6E, STK10, TSPAN5, TNNC1, CD320, MTCL1, CDCA4,
SLC38A1, FHL1, TTN, KLHL41, CKM, PEG3, PTP4A3, FSTL1, GNG11, MX1, TM4SF1, FABP7, IFI44L, DHDDS, PHACTR2, CDC7, HERC6, RHOBTB3, SUB1, MBOAT7, TXNDC9, OAS3, CEP55, SEPTIN10, KANK1,
ACTA1, ARHGAP29, FAM216A, HSPB8, C2CD5, LGALS3BP, IMPA2, PXDN, COL1A2, NIBAN1, OAS2, SPAG16, NEFH, MYL2, MB, MMP2, SPINK2, DNAJA3, PARP12, PLAAT3, HERC5, CACNA2D2, ABHD17A, TSEN2, TMEM165,
MYL1, XAF1, PKIA, ECI1, HELLS, PROM1, MANSC1, XIC, DDX60, TNNI2, ITPR3, BIN1, PNMA2, CADPS2, DLGAP5, BET1, SLN, IL32, PACSIN3, PDLIM3, IFI44, TMED3, MEF2C, MCM5, SLC4A4,
MOXD1, MFAP2, GLS, DAPK1, PGLS, DNMT3B, NID2, TIA1, PUDP, ACTC1, CST3, IFITM2, FBN2, OXA1L, IFI35, GTPBP8, SEL1L3, ATP8A1, THYN1, TSPYL5, ZNF91, SKIC8, MGLL, STAT1, SCG5,
KAZN, IFITM3, HSPB7, ZSCAN18, CSRP3, SYNJ2, MTRR, IFITM1, NFE2L2, TIMM17B, FBXW12, GPX1, IGF2BP3, TNNC2, CGA, CNOT7, SYNC, PITX3, LMNB2, ZNF160, DKK1, RYR1, BEX1, BTBD3, NNMT,
GGTLC1, SMARCA1, RELB, LYZ, RTN2, VCAM1, DDAH1, F2R, RUFY3, TRIM5, LGALS13, ID1, CAMKK2, LGALS1, GSAP, TEX30, TNK2, IFRD2, ELN, ARMCX2, KCNJ16, OIP5, PAX6, TCEAL9, CYBA,
ANPEP, GALNT7, GSTM3, TNNI1, MYH2, RRBP1, DES, MYOZ2, LAMA2, RSAD2, GPX4, MYBPC2, ANXA4, MAPK13, AFP, ITM2A, DGKZ, TMEM106B, DLG1, DDR2, LAMP5, MCM4, NFU1, TYMS, SFRP1,
CELF2, CKMT2, GYG1, SELENOW, BDNF, CD151, KRAS, TCAP, IKBKE, EVA1B, LYPLA1, TRIO, MAP2K2, ENG, ACSL5, PTGIS, RAB11FIP5, GALE, CITED1, MPI, PSMB8, MAN2A1, STK39, TPM3, CLU,
IDH2, SLC25A11, CIT, CBX3, ADO, NLGN1, DCPH1, TFPI2, CPB1, MPZL2, PLXNC1, IFIT5, ATP8B1, OSMR, FBN1, GTSE1, GINS2, ABLIM1, LARS1, SLC75A1, PBX1, CEP15, LAMA4, IFIT3, ASF1B

Set: SNU13
small nuclear ribonucleoprotein 13 (NCBI Entrez Gene Database, 4809)
Link: https://ncbi.nlm.nih.gov/gene/4809
